Gene list: WAY-405
Species: Homo sapiens
Database: Harmonizome dataset LINCS L1000 CMAP Chemical Perturbation Consensus Signatures
Set type: small molecule perturbation
Association: gene-small molecule associations by differential expression of gene following small molecule perturbation
Measurement: gene expression by L1000 assay

Increased expression (3):
- ACOX1 (acyl-CoA oxidase 1)
- ADGRE5 (adhesion G protein-coupled receptor E5)
- KLHDC2 (kelch domain containing 2)

Decreased expression (1):
- RUVBL1 (RuvB like AAA ATPase 1)
